# Increased or decreased cancer cell sensitivity to activated cytotoxic T lymphocytes in RenCa, cytotoxic T lymphocytes (CTLs)

Organism: Mus musculus
Source: BioGRID ORCS
Library: mTKO (mouseTKO) (CRISPRn, knockout, Cas9)
Format: Pool, positive and negative selection
Genes scored: 18983
Analysis: DrugZ
Hit criterion: Score.2 (FDR) < 0.05
Study: Lawson KA (2020), PMID 32968282

Genes with a positive z-score confer resistance to cytotoxic T lymphocytes upon KO. Genes with a negative score confer sensitivity to cytotoxic T lymphocytes upon KO.

Hits (471):
Atg12, H2-T23, Atg5, Atg7, Atg10, Atg3, Atg9a, Traf2, Atg101, Psmb8, Ptpn2, Socs1, Vps13a, Fitm2, Pphln1, Vdac2, Cd274, Jmjd6, Tbk1, Vps33a, Scaf4, Hira, Hspa13, Ikbkg, Ei24,
Alg9, Pex16, Morc2a, Mapk14, Atg14, Pmm2, Hexim1, Med24, Ggnbp2, Samd4, Tmem127, Kdm5c, Actb, Stub1, Med25, Rbck1, Map2k3, Ccnq, Det1, Wipi2, Vps18, Glrx3, Tnfaip3, Tasor, Atg13,
Mphosph8, Med12, H13, Cdk13, F11r, Brd9, Cop1, Rmdn3, Pcbp1, Atad1, Pex3, Med23, Med16, Susd6, Cflar, Bcl2l1, Psmg2, Med13, Ascc1, Lrp10, F8a, Vps37a, Mpdu1, Vps16, Emc3,
Psmg1, Mga, Xpo4, Vps11, Rfx5, Slc16a1, Usp9x, Vps52, Setd1a, Gpaa1, Setdb1, Sarnp, Jagn1, Tjp1, Mul1, Sirt6, Srrt, Ints14, Atg2a, Furin, Atg16l1, Pced1b, Prpf39, Otulin, Dpm3,
Vps35, Rb1cc1, Gls, Atrx, Pex2, Traf6, Chic2, Irf1, Snx4, Eloc, Ccnk, Ptpn11, Ccne1, Med14, Vps41, Mpc1, Pabpc1, Vps39, Mta2, Epg5, Med26, Slc38a2, Slc33a1, Psmb4, Dnttip1,
Glyr1, Otud5, Polr1h, Psmf1, N4bp1, Ss18l2, Ube2g1, Rgp1, Zbtb7a, Cdh3, Stoml2, Ufm1, Slc52a3, Huwe1, Tab2, Pex10, Dpm2, Tbc1d9b, Ubqln4, Sec11a, Prpf3, Usp7, Med20, Wasl, Tmem208,
Ccnc, Alg3, Ctnna1, Cyp51, Dscc1, Lrrc59, Becn1, Wbp11, Ubxn7, Eri1, Msmo1, Rprd1b, Med1, Dnaja2, Ciita, Cant1, Ppp1r15a, Jund, Nfyb, Dgcr8, Rprd2, Naca, Opa1, Tnip1, Chaf1a,
Fat1, Eif4b, Rpl28, Gata3, E2f3, Wwp2, Ankrd33, Lemd2, Smarcd1, Tm2d2, Dcun1d5, Rbm12, Spcs1, Emc2, Mideas, Ist1, Adam10, 2510002D24Rik, Dhodh, Hsp90ab1, Rbm47, Fbxo28, Igf2bp2, Parp9, Rad23b,
Tas1r2, Pycr1, Cdhr18, Zdhhc5, Dis3l2, S100pbp, Pax8, Cdkn2aip, Marf1, Gadd45a, Rab14, Tm2d1, Plaa, Tdrkh, Ago2, E2f7, Zc3h3, Impg2, Ubiad1, Actg1, Ing5, Dph5, Gpi1, Krit1, Dcaf7,
Snapc1, Tab1, Zfp638, Kxd1, Rfxank, Pex12, Srp68, Birc3, Tasp1, Zc3h13, Pik3ca, Tmem114, Tmtc3, Atp6ap2, Htt, Orc5, Cldn3, Ppp1ca, Bicral, Ptbp1, Tlx1, Rtcb, Atp6v1g1, Med18, Vps53,
Mtf1, 2410004B18Rik, Angptl3, Elavl1, Sbf1, Thap11, Atic, Pet100, Dhx30, Tmed10, Mrps17, Lrpprc, Ndufb7, Pdss1, Ndufs4, Uros, Nup214, Anks3, Cyb5r4, Bnip2, Fbxw13, Ndufs1, Fibp, Rce1, Ik,
Ston2, Pi4kb, Eif2s1, Mrm2, Mtfmt, Pdha1, Rpp14, Wbp4, Rbpms, Ndufs2, Cdk8, Ppp6r3, Tgif2, Ndufb2, Entpd7, Cxxc5, Mrps24, Nsun3, Dpy30, Dpf2, Armh3, Hnrnpab, Rpap2, Uqcr11, Eif2ak2,
Cdkn1a, Cox5a, Fam170a, Faxc, Rnf8, Mcat, Higd2a, Cwc27, Septin2, Rbm15, Dmac2, Uqcc3, Tent4b, Prpf18, Eif3l, Rcn2, Timmdc1, Gcn1, Cmc1, Ndufa2, Edem3, Hibch, Mrps35, Smg9, Aagab,
Rpl7l1, Lpar2, Pprc1, Tbpl1, Cs, Ccnt1, Ecsit, Mto1, Sf1, Kcmf1, Rest, Vim, Leng8, Ndufaf2, Mettl18, Coq7, Zfp367, Rxfp2, Ankrd11, Ino80, Pdss2, Zfp574, Map4k3, Nsmce4a, Atr,
Tmx2, Tradd, Hcfc2, Rbbp7, Hdlbp, Fntb, Ndufs5, Ndufb11, Ranbp2, Coa4, Brd2, Rbm18, Psme1, Tent4a, Mrpl1, Mecr, Eif4a1, Ndufb4, Fbxw11, Ppp2r3c, Rab8a, Rbm22, Psmb9, Cox16, Ndufaf8,
Trmt11, Tatdn2, Derl2, Ppfia1, Msto1, Setd1b, Smg7, Ndufa8, Cdk5, Mtrfr, Ndufs3, Ndufaf1, Sec31a, Kdm4a, Ndufa10, Dusp29, Sem1, Stat2, Fdx1, Eif3k, Ndufb5, Ndufb8, Tnfrsf1b, Ndufs6, Uba6,
Oxsm, Slc25a3, Coxfa4, Prkcsh, Ndufa11, Sar1a, Ndufv2, Ndufa13, Sf3b2, Mogs, Txnrd2, Ndufv1, Wdr83, Gtpbp3, Ap2m1, Csde1, Spen, Acad9, Tafazzin, Elof1, Ndufa3, Trit1, Nubpl, Fkbpl, Ngrn,
Mrpl55, Ndufaf7, Sel1l, Ndufs8, Nxt1, Mettl17, Kat7, Bola3, Srcap, Ndufa1, Psmb5, Foxred1, Pih1d1, Ndufaf5, Mrm3, Kdelr2, Ndufb9, Rela, Syvn1, Ankrd49, Slc25a32, Ube2g2, Chchd5, Slc25a51, Pcnt,
Icam1, Tapbp, Zcchc14, Mrps9, Pdia3, Erap1, Tnfrsf1a, Ndufaf6, Brd1, Fas, Erp44, Ap2s1, Tap1, Echs1, Jak2, B2m, Tap2, Ifngr2, Ifngr1, Stat1, Jak1

Cells: RenCa (Mouse kidney carcinoma cell)
Setup: T cell exposure, 24 Days, cytotoxic T lymphocytes (CTLs)
Phenotype: cell proliferation
